# CPC018 A375 6H-immepip dihydrobromide-10.0

Organism: Homo sapiens
Source: Enrichr library LINCS L1000 Chem Pert
Set type: genes differentially expressed after treatment with a drug or compound
Resource: https://clue.io/

Up-regulated or higher (32):
AASS, AKR7A3, ANGEL2, ARF6, ARHGAP12, CCKBR, CD4, DTL, FERMT2, GAPDH, GATA2, HESX1, HTR5A, IL16, IQGAP1, KARS1, KAT7, KAZN, KCNK15, KIF22, NQO2, PAGR1, PLIN3, PPFIBP2, PPIA,
PRKX, PRY, PSMD10, SEC63, TIMM9, TM6SF1, UCP3

Down-regulated or lower (7):
ARRB2, DNAJC4, GP2, HDGFL3, IPO13, LINC01565, LST1
